BRD-K13566078_BMS-345541_HS578T_3_h_3.33_um
Homo sapiens, Harmonizome dataset LINCS L1000 CMAP Signatures of Differentially Expressed Genes for Small Molecules

Set type: small molecule perturbation
Association: gene-small molecule associations by differential expression of gene following small molecule perturbation
Measurement: gene expression by L1000 assay

Increased expression (86):
- SERPINA1 (serpin family A member 1)
- EIF5A (eukaryotic translation initiation factor 5A)
- FNBP1 (formin binding protein 1)
- CPE (carboxypeptidase E)
- MAOA (monoamine oxidase A)
- CHN2 (chimerin 2)
- CYBB (cytochrome b-245 beta chain)
- LST1 (leukocyte specific transcript 1)
- FHL1 (four and a half LIM domains 1)
- GREB1 (growth regulating estrogen receptor binding 1)
- MATN2 (matrilin 2)
- AQP1 (aquaporin 1 (Colton blood group))
- CLC (Charcot-Leyden crystal galectin)
- SLC35F2 (solute carrier family 35 member F2)
- STOM (stomatin)
- EPHA4 (EPH receptor A4)
- PTGS1 (prostaglandin-endoperoxide synthase 1)
- PCP4 (Purkinje cell protein 4)
- FOLR1 (folate receptor alpha)
- FGL2 (fibrinogen like 2)
- HGF (hepatocyte growth factor)
- SPARCL1 (SPARC like 1)
- CDH3 (cadherin 3)
- GUCY1B1 (guanylate cyclase 1 soluble subunit beta 1)
- SCG2 (secretogranin II)
- FLRT2 (fibronectin leucine rich transmembrane protein 2)
- DEFA4 (defensin alpha 4)
- CYBRD1 (cytochrome b reductase 1)
- SAT1 (spermidine/spermine N1-acetyltransferase 1)
- VTCN1 (V-set domain containing T cell activation inhibitor 1)
- ACP3 (acid phosphatase 3)
- IFI6 (interferon alpha inducible protein 6)
- CFD (complement factor D)
- 1060P11.3
- KCNJ16 (potassium inwardly rectifying channel subfamily J member 16)
- RGS10 (regulator of G protein signaling 10)
- RGS5 (regulator of G protein signaling 5)
- COL3A1 (collagen type III alpha 1 chain)
- ITM2A (integral membrane protein 2A)
- KLF10 (KLF transcription factor 10)
- FAM171A1 (family with sequence similarity 171 member A1)
- TMEM14B (transmembrane protein 14B)
- COL4A5 (collagen type IV alpha 5 chain)
- PRKAR2B (protein kinase cAMP-dependent type II regulatory subunit beta)
- XIST (X inactive specific transcript)
- EREG (epiregulin)
- CSF2RB (colony stimulating factor 2 receptor subunit beta)
- AIF1 (allograft inflammatory factor 1)
- GSTM3 (glutathione S-transferase mu 3)
- TFPI2 (tissue factor pathway inhibitor 2)
- BID (BH3 interacting domain death agonist)
- LYZ (lysozyme)
- NEFH (neurofilament heavy chain)
- NIBAN1 (niban apoptosis regulator 1)
- S100A7 (S100 calcium binding protein A7)
- CILP (cartilage intermediate layer protein)
- CST3 (cystatin C)
- IGF1 (insulin like growth factor 1)
- PLBD1 (phospholipase B domain containing 1)
- RNASE2 (ribonuclease A family member 2)
- DNAJC12 (DnaJ heat shock protein family (Hsp40) member C12)
- LCN2 (lipocalin 2)
- IL2RG (interleukin 2 receptor subunit gamma)
- CITED2 (Cbp/p300 interacting transactivator with ED-rich tail 2)
- PPP1R1A (protein phosphatase 1 regulatory inhibitor subunit 1A)
- THBS4 (thrombospondin 4)
- TFPI (tissue factor pathway inhibitor)
- ANXA3 (annexin A3)
- ISG15 (ISG15 ubiquitin like modifier)
- RBP1 (retinol binding protein 1)
- SQOR (sulfide quinone oxidoreductase)
- LRRC17 (leucine rich repeat containing 17)
- EGFL6 (EGF like domain multiple 6)
- PTPRD (protein tyrosine phosphatase receptor type D)
- SELENOP (selenoprotein P)
- PTGER3 (prostaglandin E receptor 3)
- MXRA5 (matrix remodeling associated 5)
- STEAP1 (STEAP family member 1)
- OLFM4 (olfactomedin 4)
- PRKCI (protein kinase C iota)
- HLA-DQA1 (major histocompatibility complex, class II, DQ alpha 1)
- G0S2 (G0/G1 switch 2)
- GSN (gelsolin)
- ALDH2 (aldehyde dehydrogenase 2 family member)
- SLC15A2 (solute carrier family 15 member 2)
- ITGAV (integrin subunit alpha V)

Decreased expression (26):
ARID5B, AXIN1, CBLB, CBR3, CCNF, CD55, CHN1, DDX3Y, EIF1AY, FZD7, GARRE1, GREM1, HMOX1, KDM5D, NUP62, PDGFA, PDLIM5, RBM34, RNMT, RPS4Y1, SLC20A1, SPHK1, TCF4, TFAP2C, TOP2A,
WEE1
